SA-441487
Homo sapiens, Enrichr library LINCS L1000 Chem Pert Consensus Sigs

Set type: genes differentially expressed after treatment with a drug or compound
Resource: https://maayanlab.cloud/sigcom-lincs/#/Download

Up-regulated or higher (247):
ABAT, ACTN4, ADAT1, ADCY9, ADI1, AGT, AKAP11, ALCAM, ALDH1B1, ALDH2, ALDH3A2, ALDH4A1, ALDH7A1, ALOX15B, AMIGO2, AOC1, AOPEP, ARHGEF3, ARHGEF4, ARPP21, ASCL1, ASPM, ATAD2, ATG9A, AXIN1,
BBOX1, BID, BMP2, BMP7, BRD4, BST2, C4BPA, CA12, CACNG4, CAPG, CCDC47, CCN1, CCN2, CD40, CDC25B, CDC42EP4, CDC50A, CDH16, CDH2, CEACAM1, CEACAM5, CELSR2, CENPE, CENPU, CEP55,
CHI3L1, CIT, CLIC3, CLIC5, CLTB, COG2, COL9A2, CSRP1, CTPS1, CUX1, CWH43, CX3CL1, CYFIP2, DEFA5, DHCR24, DHRS1, DLC1, DNAJC6, DTL, DUOX2, ECHDC2, EHD3, EIF5B, ELP1, EMP2,
EPHB2, EPHB3, EPHX2, EPN2, ERBB4, ESR1, FABP1, FARP1, FBP1, FBXO21, FOLR1, FUT3, FZD2, GABBR1, GALNT3, GNPTAB, GPD1L, GPRC5A, GPX3, GREB1, GRIA2, GSPT1, GSPT2, GSTM2, GTF3C1,
HACD3, HBD, HBEGF, HNRNPR, HSPH1, ID2, ID3, IDH3A, IGFBP5, IGSF1, IL32, INPPL1, IRF8, ITGA3, ITGAE, IVD, JCHAIN, KCNK3, KCTD5, KIF11, KLK10, KLK11, KLK12, KLK5, KRT15,
KRT81, L1CAM, LAMP5, LEF1, LGR4, LRP4, LSS, MACF1, MAD2L1, MAMLD1, MAN2A1, MAP3K3, MCOLN1, MFSD1, MGLL, MICU2, MKI67, MSLN, MT1M, MYH10, MYH14, NACC2, NAV2, NCAPH, NCOR2,
NDRG4, NEK2, NEO1, NINL, NKX2-1, OLFM4, OXTR, P3H2, PALLD, PCLAF, PCP4, PDZK1IP1, PEX5, PGAM1, PGGHG, PIEZO1, PLA2G15, POLR2A, PRKCA, PRSS21, PSMD2, PXDN, QPRT, RBM26, RBM38,
REG1A, REG3A, RGS12, RHCG, RNF43, ROGDI, RPIA, RRM2, RUBCNL, S100A6, SCN3A, SELENBP1, SEMA3C, SERPINA3, SFTPB, SFTPD, SHCBP1, SIDT2, SIK1, SLC24A3, SLC25A4, SLC47A1, SLC6A14, SLC7A1, SLC7A5,
SMAD7, SMG7, SNRNP70, SOCS1, SOCS2, SOSTDC1, SPCS3, SPINT2, SPOCK1, SPOCK2, STC2, STIMATE, SUOX, TACC1, TACC2, TAGLN, TCIM, TFF3, TFRC, TGFBI, TGM2, TGOLN2, THOC2, TIGAR, TMEM131,
TMEM158, TMEM243, TMPRSS2, TNS1, TOP2A, TP53I3, TRAF5, TSPAN7, TTC39A, TXNDC9, UBP1, UBQLN2, UCP2, UGT2B17, UMOD, WNK1, ZBED1, ZBED2, ZFP36L2, ZMAT3, ZNF185, ZNF318

Down-regulated or lower (245):
ABCA8, ACTA2, ADD3, ADGRG2, ADH1B, ADH1C, ADIRF, ADM, AHNAK2, AKR1B10, AKR1C1, AKR1C2, AKR1C3, ALDH1A1, ANXA1, ANXA10, ANXA4, AP1S2, APOBEC3G, ARHGAP15, ASPH, ASPN, AUTS2, BHLHE41, BIRC3,
BMP6, BTG1, C3AR1, CASP1, CASP4, CAV1, CAV2, CAVIN3, CD14, CD59, CDCA4, CDO1, CFD, CHMP1B, CHN1, CILP, CITED2, CLEC2B, CLEC3B, CLEC7A, CLU, COL15A1, COL6A2, COMP, CP,
CPA3, CRBN, CRIP1, CRIP2, CSRP2, CST7, CSTA, CX3CR1, CYB5A, CYTL1, DCLK1, DCN, DDIT3, DDIT4, DDR2, DHDDS, DHRS2, DKK1, DNMT3B, DPT, DSP, DUSP3, ECM2, ENPP1, EPHA3,
EPHX1, EREG, ERG, ESRP1, F13A1, F2RL1, FABP4, FAM117A, FGF13, FLRT2, FNDC3B, FOLR2, FPR1, FSCN1, FST, GABARAPL1, GCH1, GLRX, GPM6B, GPX2, GRB7, GUCY1A1, GUCY1B1, GYPC, HBP1,
HIPK3, HMOX1, HOPX, HSD17B2, IER5, IFIT2, IRF1, ITGAM, KCNJ2, KCNS3, KLF2, KMO, KRT19, KRT5, LAMA2, LAMA4, LAMB1, LPAR1, LRRC17, LTBP1, LTF, LYN, LYPLA1, MAFB, MAGEA3,
MAGEA6, MARCKS, MBP, MCTP1, MCUR1, MECOM, MGST3, MKNK2, MMP9, MNAT1, MPO, MYBPC1, MYLIP, NFKB2, NFKBIE, NID2, NMRK1, NPIPB3, NR1D2, NR1H3, NRIP3, NRN1, OGN, OLFML2B, OSBPL1A,
OSER1, OXR1, PAN2, PCOLCE, PDGFRL, PDP1, PEG3, PERP, PIP, PIR, PJA2, PLAAT3, PLPP1, PLS3, PNRC1, POT1, PPA1, PPL, PRKAR2B, PROM1, PRTN3, PTHLH, PYCARD, RASGRP3, RCAN2,
RDX, REEP1, REEP5, RGS3, RNASE1, RNF125, RNF167, RPA3, RPS26, RPS6KA5, RRAGD, S100A2, S100A7, S100A8, S100A9, S100P, SAT1, SCGB2A1, SCYL3, SELENOP, SERPINF1, SGCE, SKAP2, SLAMF7, SLC20A1,
SLPI, SNAI2, SPARCL1, SPART, SPATS2L, SPIN1, SPINK1, SPINK2, SRPX, SRPX2, STK10, STK39, STX1A, TANK, TCEA2, TES, TEX10, TFPI, THBS4, TIMM22, TIPARP, TMEM230, TMEM260, TMEM47, TNFAIP2,
TNFAIP6, TOX3, TRAM1, TSPAN31, TUBB2A, TWIST1, TXNIP, UAP1, UPK1B, VWF, ZNF160, ZNF165, ZNF264, ZNF302, ZNF395, ZNF586, ZNF652, ZNF665, ZNF721, ZNF91
